Organism: Homo sapiens
Source: Harmonizome dataset LINCS L1000 CMAP Signatures of Differentially Expressed Genes for Small Molecules
Set type: small molecule perturbation
Association: gene-small molecule associations by differential expression of gene following small molecule perturbation
Measurement: gene expression by L1000 assay

Increased expression (19):
- 1060P11.3
- ABCC3 (ATP binding cassette subfamily C member 3)
- AK1 (adenylate kinase 1)
- CA12 (carbonic anhydrase 12)
- CHI3L2 (chitinase 3 like 2)
- DDIT4 (DNA damage inducible transcript 4)
- DKK1 (dickkopf Wnt signaling pathway inhibitor 1)
- GPRC5A (G protein-coupled receptor class C group 5 member A)
- HERPUD1 (homocysteine inducible ER protein with ubiquitin like domain 1)
- HSPA1A (heat shock protein family A (Hsp70) member 1A)
- IGFBP4 (insulin like growth factor binding protein 4)
- KDELR3 (KDEL endoplasmic reticulum protein retention receptor 3)
- KLHL21 (kelch like family member 21)
- PRKCA (protein kinase C alpha)
- PRPF4 (pre-mRNA splicing tri-snRNP complex factor PRPF4)
- RHOBTB3 (Rho related BTB domain containing 3)
- SLC47A1 (solute carrier family 47 member 1)
- SPATS2L (spermatogenesis associated serine rich 2 like)
- XBP1 (X-box binding protein 1)

Decreased expression (21):
- AHSG (alpha 2-HS glycoprotein)
- FCER1A (Fc epsilon receptor Ia)
- GPNMB (glycoprotein nmb)
- PRG2 (proteoglycan 2, pro eosinophil major basic protein)
- S100A8 (S100 calcium binding protein A8)
- BEX1 (brain expressed X-linked 1)
- RAPGEF5 (Rap guanine nucleotide exchange factor 5)
- FGG (fibrinogen gamma chain)
- ST6GAL1 (ST6 beta-galactoside alpha-2,6-sialyltransferase 1)
- APOA1 (apolipoprotein A1)
- ENPP2 (ectonucleotide pyrophosphatase/phosphodiesterase 2)
- CLC (Charcot-Leyden crystal galectin)
- SERPINF1 (serpin family F member 1)
- FABP1 (fatty acid binding protein 1)
- CXCL11 (C-X-C motif chemokine ligand 11)
- ACKR3 (atypical chemokine receptor 3)
- CYP4B1 (cytochrome P450 family 4 subfamily B member 1)
- FGFR3 (fibroblast growth factor receptor 3)
- KRAS (KRas proto-oncogene, GTPase)
- SOX11 (SRY-box transcription factor 11)
- APOA2 (apolipoprotein A2)

Gene set: BRD-K84881516_Thiophene-2-carboxylic acid benzothiazol-2-ylamide MLS-0446110.0001_HT29_6.0_h_10.0_um
